# BRD-K18724229_-666_HA1E_6.0_h_10.0_um

Organism: Homo sapiens
Source: Harmonizome dataset LINCS L1000 CMAP Signatures of Differentially Expressed Genes for Small Molecules
Set type: small molecule perturbation
Association: gene-small molecule associations by differential expression of gene following small molecule perturbation
Measurement: gene expression by L1000 assay

Increased expression (105):
- ELOVL5 (ELOVL fatty acid elongase 5)
- CEP15 (centrosomal protein 15)
- QPCT (glutaminyl-peptide cyclotransferase)
- ANKRD10 (ankyrin repeat domain 10)
- NPTX2 (neuronal pentraxin 2)
- PTN (pleiotrophin)
- RGS2 (regulator of G protein signaling 2)
- DUSP6 (dual specificity phosphatase 6)
- 1060P11.3
- TSPAN12 (tetraspanin 12)
- EPS8 (EGFR pathway substrate 8, signaling adaptor)
- GSTA1 (glutathione S-transferase alpha 1)
- ZDHHC11 (zDHHC palmitoyltransferase 11)
- ARID4B (AT-rich interaction domain 4B)
- CDH1 (cadherin 1)
- CXCL13 (C-X-C motif chemokine ligand 13)
- THBS2 (thrombospondin 2)
- CCDC28A (coiled-coil domain containing 28A)
- TNFSF10 (TNF superfamily member 10)
- PEG10 (paternally expressed 10)
- ARG2 (arginase 2)
- MAOB (monoamine oxidase B)
- PRNP (prion protein (Kanno blood group))
- INHBB (inhibin subunit beta B)
- NID1 (nidogen 1)
- CP (ceruloplasmin)
- DPM3 (dolichyl-phosphate mannosyltransferase subunit 3, regulatory)
- CHAC1 (ChaC glutathione specific gamma-glutamylcyclotransferase 1)
- MGP (matrix Gla protein)
- BCL11A (BCL11 transcription factor A)
- TUBB2B (tubulin beta 2B class IIb)
- BCL6 (BCL6 transcription repressor)
- MTUS1 (microtubule associated scaffold protein 1)
- SCD (stearoyl-CoA desaturase)
- STON1 (stonin 1)
- PDLIM3 (PDZ and LIM domain 3)
- GPR37 (G protein-coupled receptor 37)
- SCGB1D2 (secretoglobin family 1D member 2)
- KCTD12 (potassium channel tetramerization domain containing 12)
- MAF (MAF bZIP transcription factor)
- RARRES2 (retinoic acid receptor responder 2)
- ASPN (asporin)
- CLU (clusterin)
- TBPL1 (TATA-box binding protein like 1)
- AMIGO2 (adhesion molecule with Ig like domain 2)
- TIMP1 (TIMP metallopeptidase inhibitor 1)
- NR4A2 (nuclear receptor subfamily 4 group A member 2)
- AZGP1 (alpha-2-glycoprotein 1, zinc-binding)
- FRY (FRY microtubule binding protein)
- ZBTB18 (zinc finger and BTB domain containing 18)
- SGK1 (serum/glucocorticoid regulated kinase 1)
- SORBS1 (sorbin and SH3 domain containing 1)
- C3 (complement C3)
- APLP2 (amyloid beta precursor like protein 2)
- LGALS8 (galectin 8)
- ALDH3A2 (aldehyde dehydrogenase 3 family member A2)
- TAP1 (transporter 1, ATP binding cassette subfamily B member)
- MYO6 (myosin VI)
- ALDOC (aldolase, fructose-bisphosphate C)
- PRKAR2B (protein kinase cAMP-dependent type II regulatory subunit beta)
- CITED2 (Cbp/p300 interacting transactivator with ED-rich tail 2)
- LAMP3 (lysosome associated membrane protein 3)
- DCHS1 (dachsous cadherin-related 1)
- CCND2 (cyclin D2)
- MMP12 (matrix metallopeptidase 12)
- CSNK2A2 (casein kinase 2 alpha 2)
- WLS (Wnt ligand secretion mediator)
- PTPRE (protein tyrosine phosphatase receptor type E)
- CPE (carboxypeptidase E)
- P4HA1 (prolyl 4-hydroxylase subunit alpha 1)
- FILIP1L (filamin A interacting protein 1 like)
- MSMO1 (methylsterol monooxygenase 1)
- IRS2 (insulin receptor substrate 2)
- ARHGDIB (Rho GDP dissociation inhibitor beta)
- RNF103 (ring finger protein 103)
- TOX3 (TOX high mobility group box family member 3)
- REV3L (REV3 like, DNA directed polymerase zeta catalytic subunit)
- PPM1D (protein phosphatase, Mg2+/Mn2+ dependent 1D)
- HLA-DPA1 (major histocompatibility complex, class II, DP alpha 1)
- APOC1 (apolipoprotein C1)
- BTG2 (BTG anti-proliferation factor 2)
- KRT23 (keratin 23)
- SPRY1 (sprouty RTK signaling antagonist 1)
- CD200 (CD200 molecule)
- ROBO1 (roundabout guidance receptor 1)
- PCP4 (Purkinje cell protein 4)
- ADGRF5 (adhesion G protein-coupled receptor F5)
- DACH1 (dachshund family transcription factor 1)
- HECA (HECA ribonucleoprotein granule regulator)
- RGS16 (regulator of G protein signaling 16)
- YES1 (YES proto-oncogene 1, Src family tyrosine kinase)
- ACTG2 (actin gamma 2, smooth muscle)
- PELI1 (pellino E3 ubiquitin protein ligase 1)
- ATF5 (activating transcription factor 5)
- INSIG1 (insulin induced gene 1)
- MYB (MYB proto-oncogene, transcription factor)
- CHIC2 (cysteine rich hydrophobic domain 2)
- TXNIP (thioredoxin interacting protein)
- PEG3 (paternally expressed 3)
- TMEM176B (transmembrane protein 176B)
- CD55 (CD55 molecule (Cromer blood group))
- TDO2 (tryptophan 2,3-dioxygenase)
- CHI3L1 (chitinase 3 like 1)
- STK38L (serine/threonine kinase 38 like)
- A2M (alpha-2-macroglobulin)

Decreased expression (78):
- CXCL12 (C-X-C motif chemokine ligand 12)
- EIF2S3 (eukaryotic translation initiation factor 2 subunit gamma)
- PRR16 (proline rich 16)
- COL1A1 (collagen type I alpha 1 chain)
- CFLAR (CASP8 and FADD like apoptosis regulator)
- MAPK1IP1L (mitogen-activated protein kinase 1 interacting protein 1 like)
- GLDC (glycine decarboxylase)
- ADD3 (adducin 3)
- MAT2A (methionine adenosyltransferase 2A)
- HMGCS2 (3-hydroxy-3-methylglutaryl-CoA synthase 2)
- MOK (MOK protein kinase)
- HSD11B2 (hydroxysteroid 11-beta dehydrogenase 2)
- CDCA4 (cell division cycle associated 4)
- HOXA10 (homeobox A10)
- CXCL8 (C-X-C motif chemokine ligand 8)
- DNMT3B (DNA methyltransferase 3 beta)
- ID1 (inhibitor of DNA binding 1)
- NFKBIA (NFKB inhibitor alpha)
- RASA1 (RAS p21 protein activator 1)
- ANPEP (alanyl aminopeptidase, membrane)
- HMOX1 (heme oxygenase 1)
- U2AF1 (U2 small nuclear RNA auxiliary factor 1)
- GLIPR1 (GLI pathogenesis related 1)
- FOXD1 (forkhead box D1)
- HSPA8 (heat shock protein family A (Hsp70) member 8)
- CCN3 (cellular communication network factor 3)
- CCND1 (cyclin D1)
- TCN1 (transcobalamin 1)
- PLAU (plasminogen activator, urokinase)
- ARPP19 (cAMP regulated phosphoprotein 19)
- EZR (ezrin)
- KLF2 (KLF transcription factor 2)
- FLNA (filamin A)
- RPS4Y1 (ribosomal protein S4 Y-linked 1)
- PLEC (plectin)
- PAX8 (paired box 8)
- EFEMP1 (EGF-like fibulin extracellular matrix protein 1)
- SRSF5 (serine and arginine rich splicing factor 5)
- KLF6 (KLF transcription factor 6)
- FNBP1 (formin binding protein 1)
- GPRC5A (G protein-coupled receptor class C group 5 member A)
- H1-10 (H1.10 linker histone)
- EPHB2 (EPH receptor B2)
- PTX3 (pentraxin 3)
- IQGAP1 (IQ motif containing GTPase activating protein 1)
- ERBB2 (erb-b2 receptor tyrosine kinase 2)
- PRKACB (protein kinase cAMP-activated catalytic subunit beta)
- FOSL1 (FOS like 1, AP-1 transcription factor subunit)
- BIN1 (bridging integrator 1)
- SLC4A4 (solute carrier family 4 member 4)
- SORBS3 (sorbin and SH3 domain containing 3)
- MYC (MYC proto-oncogene, bHLH transcription factor)
- TNFAIP2 (TNF alpha induced protein 2)
- AHNAK (AHNAK nucleoprotein)
- COL6A1 (collagen type VI alpha 1 chain)
- COL6A2 (collagen type VI alpha 2 chain)
- SPTLC2 (serine palmitoyltransferase long chain base subunit 2)
- KDELR3 (KDEL endoplasmic reticulum protein retention receptor 3)
- ESD (esterase D)
- FPGS (folylpolyglutamate synthase)
- LOX (lysyl oxidase)
- SNAI2 (snail family transcriptional repressor 2)
- DKK1 (dickkopf Wnt signaling pathway inhibitor 1)
- RGS4 (regulator of G protein signaling 4)
- CHMP6 (charged multivesicular body protein 6)
- EIF4G1 (eukaryotic translation initiation factor 4 gamma 1)
- PFKL (phosphofructokinase, liver type)
- QDPR (quinoid dihydropteridine reductase)
- C1GALT1 (core 1 synthase, glycoprotein-N-acetylgalactosamine 3-beta-galactosyltransferase 1)
- PLAUR (plasminogen activator, urokinase receptor)
- MRPL12 (mitochondrial ribosomal protein L12)
- S100A2 (S100 calcium binding protein A2)
- SLC39A4 (solute carrier family 39 member 4)
- KLC1 (kinesin light chain 1)
- AMDHD2 (amidohydrolase domain containing 2)
- GABPB1 (GA binding protein transcription factor subunit beta 1)
- SET (SET nuclear proto-oncogene)
- TUBB (tubulin beta class I)
